valproic acid-1150
Homo sapiens, Harmonizome dataset CMAP Signatures of Differentially Expressed Genes for Small Molecules

Set type: small molecule perturbation
Association: gene-small molecule associations by differential expression of gene following small molecule perturbation
Measurement: gene expression by microarray

Increased expression (100):
- DUSP4 (dual specificity phosphatase 4)
- ZFYVE16 (zinc finger FYVE-type containing 16)
- NDNF (neuron derived neurotrophic factor)
- GCH1 (GTP cyclohydrolase 1)
- MTUS1 (microtubule associated scaffold protein 1)
- TSPAN13 (tetraspanin 13)
- DSE (dermatan sulfate epimerase)
- ANKRD6 (ankyrin repeat domain 6)
- TPMT (thiopurine S-methyltransferase)
- ATP6V1A (ATPase H+ transporting V1 subunit A)
- PJA1 (praja ring finger ubiquitin ligase 1)
- CPNE3 (copine 3)
- BLVRA (biliverdin reductase A)
- TRAPPC14 (trafficking protein particle complex subunit 14)
- BLVRB (biliverdin reductase B)
- APBB2 (amyloid beta precursor protein binding family B member 2)
- SLITRK5 (SLIT and NTRK like family member 5)
- FEZ1 (fasciculation and elongation protein zeta 1)
- VWA5A (von Willebrand factor A domain containing 5A)
- TPST1 (tyrosylprotein sulfotransferase 1)
- CDS2 (CDP-diacylglycerol synthase 2)
- NAA40 (N-alpha-acetyltransferase 40, NatD catalytic subunit)
- NIPAL3 (NIPA like domain containing 3)
- QPCT (glutaminyl-peptide cyclotransferase)
- CBLB (Cbl proto-oncogene B)
- PINK1 (PTEN induced kinase 1)
- GSTA4 (glutathione S-transferase alpha 4)
- HEMK1 (HemK methyltransferase 1, mitochondrial release factors N(5)-glutamine)
- CRYZ (crystallin zeta)
- TRIP10 (thyroid hormone receptor interactor 10)
- PCNX2 (pecanex 2)
- ST3GAL5 (ST3 beta-galactoside alpha-2,3-sialyltransferase 5)
- CPM (carboxypeptidase M)
- ITPR2 (inositol 1,4,5-trisphosphate receptor type 2)
- AMIGO2 (adhesion molecule with Ig like domain 2)
- BIK (BCL2 interacting killer)
- GLRX (glutaredoxin)
- FOXO1 (forkhead box O1)
- DHRS1 (dehydrogenase/reductase 1)
- CHN2 (chimerin 2)
- ZSCAN16 (zinc finger and SCAN domain containing 16)
- DOCK4 (dedicator of cytokinesis 4)
- SGPL1 (sphingosine-1-phosphate lyase 1)
- WLS (Wnt ligand secretion mediator)
- TUFT1 (tuftelin 1)
- AAMDC (adipogenesis associated Mth938 domain containing)
- FNBP1L (formin binding protein 1 like)
- POR (cytochrome p450 oxidoreductase)
- PROCR (protein C receptor)
- FHL1 (four and a half LIM domains 1)
- CTSV (cathepsin V)
- SIDT1 (SID1 transmembrane family member 1)
- RIMS3 (regulating synaptic membrane exocytosis 3)
- TUBB2A (tubulin beta 2A class IIa)
- ST6GALNAC4 (ST6 N-acetylgalactosaminide alpha-2,6-sialyltransferase 4)
- ZC2HC1A (zinc finger C2HC-type containing 1A)
- NMRK1 (nicotinamide riboside kinase 1)
- GDAP1 (ganglioside induced differentiation associated protein 1)
- PDGFRL (platelet derived growth factor receptor like)
- GABRA4 (gamma-aminobutyric acid type A receptor subunit alpha4)
- STAG3L1 (STAG3 cohesin complex component like 1 (pseudogene))
- RAB11FIP5 (RAB11 family interacting protein 5)
- RAP1GAP (RAP1 GTPase activating protein)
- SLC7A7 (solute carrier family 7 member 7)
- PAPSS2 (3'-phosphoadenosine 5'-phosphosulfate synthase 2)
- SPINT1 (serine peptidase inhibitor, Kunitz type 1)
- DTNA (dystrobrevin alpha)
- TPBG (trophoblast glycoprotein)
- DYRK3 (dual specificity tyrosine phosphorylation regulated kinase 3)
- FGF9 (fibroblast growth factor 9)
- ITSN1 (intersectin 1)
- HOXA1 (homeobox A1)
- TPM1 (tropomyosin 1)
- MAX (MYC associated transcriptional regulator X)
- ATP1B1 (ATPase Na+/K+ transporting subunit beta 1)
- TCF4 (transcription factor 4)
- ALDH3A2 (aldehyde dehydrogenase 3 family member A2)
- SHFL (shiftless antiviral inhibitor of ribosomal frameshifting)
- CREB3 (cAMP responsive element binding protein 3)
- EXTL2 (exostosin like glycosyltransferase 2)
- GAMT (guanidinoacetate N-methyltransferase)
- RGL1 (ral guanine nucleotide dissociation stimulator like 1)
- PLS1 (plastin 1)
- MYH10 (myosin heavy chain 10)
- STK38L (serine/threonine kinase 38 like)
- CD59 (CD59 molecule (CD59 blood group))
- NXPE3 (neurexophilin and PC-esterase domain family member 3)
- EFNA4 (ephrin A4)
- FUCA1 (alpha-L-fucosidase 1)
- PCGF2 (polycomb group ring finger 2)
- ISG20 (interferon stimulated exonuclease gene 20)
- RPS6KA2 (ribosomal protein S6 kinase A2)
- MARCKS (myristoylated alanine rich protein kinase C substrate)
- MOB3B (MOB kinase activator 3B)
- KIAA0753 (KIAA0753)
- TAF13 (TATA-box binding protein associated factor 13)
- ABHD6 (abhydrolase domain containing 6, acylglycerol lipase)
- MPZL1 (myelin protein zero like 1)
- TPD52L1 (TPD52 like 1)
- BSPRY (B-box and SPRY domain containing)

Decreased expression (100):
ANKRD55 FAM174C PTPRCAP ZMAT5 KCNA3 ARHGEF10L CISH NCF1C PIEZO1 FCGR1A JADE1 PMF1 CIDEB ERF ZNF675 CD14 PUS1 ATAD2B UPB1 LILRB4 YWHAH ZNF32 MRM1 OPA3 AAAS
CPSF7 CLN6 PTPN7 FES UBIAD1 METTL1 MICALL1 GTF2I KLHDC4 CCZ1B AHCTF1 ANP32A-IT1 TASL SUN2 MPDU1 DDX54 PEF1 DENND2D CASD1 OGDH TERT MYC AP4M1 LAX1 FGR
PYCR1 ADI1 ADGRA3 PPAN CCL4 PPCDC COLGALT2 KCTD15 ELP6 DPH2 PPRC1 KDM5C SARS2 PCOLCE2 MYL5 CBL SLC50A1 NR1D2 TMEM39B TIMCC CARD9 GPR183 TBL1XR1 EML4 UBTF
DHX35 IGSF6 SNHG3 RGS13 HEMK2 KBTBD4 MS4A6A CCL2 SLFN12 ACSL5 TARP CZIB RGS19 ARID5A CD320 SETMAR LANCL2 BAHCC1 SLC9A8 KEAP1 MAFB BRD9 PRRG4 AGO4 DHRS3
